Gene list: CRCGN017_MCF10A.WT.HP_24H:O17
Species: Homo sapiens
Database: Harmonizome dataset Carcinogenome Chemical Perturbation Carcinogenicity Signatures
Description: dichlorvos 33.79 um perturbation at 24 h in MCF10A.WT.HP (Carcinogenome)
Set type: small molecule perturbation
Association: gene-small molecule perturbation associations by differential expression of gene following small molecule perturbation
Measurement: gene expression by L1000 assay

Increased expression (230):
EAPP, LYN, NOSIP, DNAJB14, ZW10, SLC35B1, TSPYL5, KIT, BACE2, SLC25A14, USP6NL, TOGARAM1, ZNF586, ELF2, DDX42, FBXO3, TLR4, OBP2B, IKZF1, SRP54, RBM7, GATA3, CCNA1, EFHD1, ABHD18,
EIF1AY, GHR, DPM1, RNF139, ZNF669, CDK20, WIF1, SRC, PUS7L, LEMD3, ACTR6, TSC1, COL11A1, MPC2, KDM5D, TM2D1, ZNF8, CELF2, ENTPD4, CCL2, DDX3Y, FBXL5, SACM1L, TAF2, TMEM50A,
RHOBTB1, KCNJ2, GNA14, NKAPD1, EPHX3, OBP2A, GNAI1, GTPBP8, PDGFRL, TBC1D15, KRABD4, FAM124B, KLHL29, TSPYL4, LAMTOR3, MED23, DIO2, FUBP3, HNRNPH2, ANAPC10, MYLIP, N4BP2L1, PIK3C3, LAIR2, KBTBD4,
NT5C2, ZFAND1, CCL23, CAPZA2, TBPL1, CRBN, USP9Y, DIXDC1, TAF11, KCNJ8, ISOC1, KAT7, C5, NID2, LGMN, LY86, CCDC28A, SPAG16, CACNB4, STAU2, CCDC30, CCNC, TMBIM4, GPN3, TRMT11,
CEP15, NME5, SDHD, GPR52, SLC5A6, STXBP3, TUBD1, VLDLR, NAP1L3, SUMO1, SGMS1, NNAT, USPL1, CASD1, GOLGA7, TESMIN, OGFRL1, TCEAL1, SNRPB2, DEPTOR, PKIA, TPO, RAB27A, DUSP11, ENC1,
NFKBIE, RYR3, RWDD3, ARHGAP15, TSTD2, PRKCQ, ATP8B4, STAT5A, MED13, GABRA1, SNAP91, EIF4E, SMG8, ZNF587B, ALG8, MS4A5, PLAAT4, RBM48, MAD2L1, APOC1, OR7A5, PCTP, GUCY1B1, TMEM165, ZNF350,
CNTNAP1, CILP, CERT1, ZNF143, PSMA2, TENM4, PTGDR, GRK3, UTP18, HERC6, RUNDC3B, CST4, PTBP2, PACRG, CCDC59, CHFR, COMP, CAPN6, EFR3A, TAF5, KIN, CDC73, GSAP, KCNC3, ZNF222,
MIS18BP1, PTS, BCAS2, TVP23B, JAK2, ENTREP1, IL7, LIMS1, CD69, TRIM52, DDX6, PSG7, NUDT19, MAGT1, PPM1D, CCDC25, COX7A2, ZBTB44, TG, PDLIM3, DHX40, SLC38A6, ZNHIT6, ZFY, PWP1,
ZNF124, RABL3, CYRIB, SNRNP27, RAPGEF6, PPP1R3D, SH3GL3, SIDT1, NANOS3, BNIP2, CYLD, AZIN2, ANKRA2, TBC1D12, MMP26, NSMAF, FCGR1A, MAP9, SCN9A, MORF4L1, ZNF451, UFL1, FEV, GOLGA8F, CPPED1,
RIT2, PTPRD, HEBP1, TRA2A, DPP6

Decreased expression (243):
HMG20B, AKT1, CCT5, TUBA4A, KRT14, ETFB, RPS6KA1, PCCB, VAT1, GFUS, ECH1, PLK1, UBA1, PLOD3, STXBP2, LOC112694756, MGAT4B, CSK, TKT, COPS7A, ABCF3, SGK1, DDIT4, STUB1, TUFM,
NT5DC2, DERA, KIF2C, SHC1, TSR3, TFDP1, MVP, PSMD2, NAA10, RBM42, SORBS3, MRPS2, MTA1, VDAC1, CARS2, SEC61A1, SMARCB1, HSPB1, AURKB, BCKDK, AMDHD2, ATP5F1D, UQCRC1, MT2A, CLTB,
PNPLA6, RNF40, ACOD1, TWF2, NIPSNAP1, ANXA2, MYBL2, ACTN4, ADGRE5, POLD4, FPGS, RANGAP1, SMC1A, MISP, EIF4G1, CABIN1, POGK, NUDC, HGS, CDC42BPB, MAP2K2, BAG6, NFKBIA, APEH, GNAI2,
MYBBP1A, INF2, PUF60, MAPKAPK3, VPS39, COL17A1, CDK2AP2, TBC1D10B, FARSA, ERCC2, ARHGDIA, NR2F6, NDUFV1, TOMM40, ZYX, WASF2, SART1, GPS1, CARMIL1, PAFAH1B3, TUBGCP2, TNIP1, PLCB3, AATF, YIF1A,
POLR2E, PNKP, DYNC1H1, MAZ, TPM4, CLIP2, SLC67A1, SLC6A8, POLR2I, WDR18, MUS81, NCLN, SCAP, TP53BP2, LAMB3, AXIN1, DNM2, CIC, FOXM1, NGRN, BCL2L1, AP2M1, WDR13, CTDNEP1, SRMS,
CD320, MFN2, CDC34, MST1R, MLST8, PLXNB2, MYDGF, GDF15, CDPF1, MRPL12, PWP2, HSPD1, RNF126, MRPL30, SCARB1, KDELR1, BSG, CNN2, AP2S1, TIMM44, TMEM214, PAF1, RBM10, SF3B2, TGFBR2,
PACS2, CBX4, DUS1L, DHX30, DEF6, CLUH, PRRC2A, MED15, PRKCD, JADE2, POM121C, SLC25A11, FLNA, FAM3A, MLF2, REX1BD, GRHPR, RNF187, GYS1, CALR, SEPTIN10, HSD17B10, PPRC1, BRMS1L, RPS6KB2,
VDR, MAGI1, ARAF, PSMC4, IMP4, TBL3, ACY1, ASCC2, TLN1, DFFA, PPP1R13L, AARS1, NUP93, MAP1S, PFN1, RAC2, AGPAT1, RUSF1, HMGA1, FSTL3, ILK, NDUFS8, GMPPA, TOP6BL, VARS1,
ADISSP, GAMT, MMS19, PRMT5, TSPAN4, HRAS, INTS3, SH3BGRL3, SF3A1, MICALL1, ECSIT, TRIM27, ZNF219, ETHE1, IRF3, MCL1, MFAP2, DUSP9, RCC1L, ARHGEF16, GCN1, MOGAT1, SGTA, PPP6R1, IGLL1,
UBXN6, EIF3CL, HPS6, FBXW4, EDC3, DDB2, KDM5C, GTPBP6, BTBD2, PCYT2, VAC14, HNRNPAB, THOP1, EFNB1, PTOV1, FAM50A, KRI1, MAP7D1
